Gene set: Sunitinib_NCI-H596
Species: Homo sapiens
Database: Harmonizome dataset Tahoe Therapeutics Tahoe 100M Perturbation Atlas
Description: Sunitinib perturbation in NCI-H596 cell line (Tahoe Therapeutics)
Set type: drug perturbation
Association: gene-drug perturbation associations by differential expression of gene following drug perturbation
Measurement: gene expression by RNA-seq

Increased expression (84):
- VIM (vimentin)
- CD55 (CD55 molecule (Cromer blood group))
- LDHA (lactate dehydrogenase A)
- FLNB (filamin B)
- ZNF292 (zinc finger protein 292)
- TMSB10 (thymosin beta 10)
- LMNA (lamin A/C)
- HNRNPH1 (heterogeneous nuclear ribonucleoprotein H1)
- YWHAZ (tyrosine 3-monooxygenase/tryptophan 5-monooxygenase activation protein zeta)
- STC1 (stanniocalcin 1)
- HSP90B1 (heat shock protein 90 beta family member 1)
- PKM (pyruvate kinase M1/2)
- CTNNA1 (catenin alpha 1)
- PSD3 (pleckstrin and Sec7 domain containing 3)
- FN1 (fibronectin 1)
- ARID4B (AT-rich interaction domain 4B)
- WDFY2 (WD repeat and FYVE domain containing 2)
- GBE1 (1,4-alpha-glucan branching enzyme 1)
- ETNK1 (ethanolamine kinase 1)
- NKD1 (NKD inhibitor of Wnt signaling pathway 1)
- ACTG1 (actin gamma 1)
- EFNA5 (ephrin A5)
- PTMA (prothymosin alpha)
- CTNND1 (catenin delta 1)
- TIMP3 (TIMP metallopeptidase inhibitor 3)
- GMDS (GDP-mannose 4,6-dehydratase)
- CTNNB1 (catenin beta 1)
- SEPTIN7 (septin 7)
- P4HB (prolyl 4-hydroxylase subunit beta)
- KDM2A (lysine demethylase 2A)
- B2M (beta-2-microglobulin)
- OGA (O-GlcNAcase)
- ROBO2 (roundabout guidance receptor 2)
- MATR3 (matrin 3)
- TAX1BP1 (Tax1 binding protein 1)
- LRRFIP1 (LRR binding FLII interacting protein 1)
- IQGAP1 (IQ motif containing GTPase activating protein 1)
- NIPBL (NIPBL cohesin loading factor)
- RAP1B (RAP1B, member of RAS oncogene family)
- MAP4 (microtubule associated protein 4)
- TRIP12 (thyroid hormone receptor interactor 12)
- SLC38A1 (solute carrier family 38 member 1)
- NDRG1 (N-myc downstream regulated 1)
- RPS6 (ribosomal protein S6)
- VCL (vinculin)
- MKLN1 (muskelin 1)
- HELZ (helicase with zinc finger)
- TBC1D8 (TBC1 domain family member 8)
- FNDC3A (fibronectin type III domain containing 3A)
- MYH9 (myosin heavy chain 9)
- GAPDH (glyceraldehyde-3-phosphate dehydrogenase)
- PGK1 (phosphoglycerate kinase 1)
- BIRC6 (baculoviral IAP repeat containing 6)
- TRIO (trio Rho guanine nucleotide exchange factor)
- CANX (calnexin)
- RPS8 (ribosomal protein S8)
- EXT1 (exostosin glycosyltransferase 1)
- KDM3A (lysine demethylase 3A)
- FNBP1 (formin binding protein 1)
- SRSF11 (serine and arginine rich splicing factor 11)
- EEF2 (eukaryotic translation elongation factor 2)
- AKAP12 (A-kinase anchoring protein 12)
- PPP2R2A (protein phosphatase 2 regulatory subunit Balpha)
- ALCAM (activated leukocyte cell adhesion molecule)
- ASPH (aspartate beta-hydroxylase)
- PRRC2C (proline rich coiled-coil 2C)
- DOCK4 (dedicator of cytokinesis 4)
- MORF4L2 (mortality factor 4 like 2)
- ANXA2 (annexin A2)
- GNPDA1 (glucosamine-6-phosphate deaminase 1)
- TBC1D5 (TBC1 domain family member 5)
- HDAC4 (histone deacetylase 4)
- RPS4X (ribosomal protein S4 X-linked)
- POTEF (POTE ankyrin domain family member F)
- MACF1 (microtubule actin crosslinking factor 1)
- SRPK2 (SRSF protein kinase 2)
- WDR45B (WD repeat domain 45B)
- AFDN (afadin, adherens junction formation factor)
- RICTOR (RPTOR independent companion of MTOR complex 2)
- PLOD2 (procollagen-lysine,2-oxoglutarate 5-dioxygenase 2)
- ZFAND3 (zinc finger AN1-type containing 3)
- TNRC6B (trinucleotide repeat containing adaptor 6B)
- NFAT5 (nuclear factor of activated T cells 5)
- TPM4 (tropomyosin 4)

Decreased expression (85):
ENO1, ERO1A, HSP90AA1, LPP, PDE10A, KMT2C, CXCL8, EGFR, PABPC1, TBC1D22A, MYO1E, KTN1, ELL2, KANSL1, EPB41L2, HNRNPD, GPRC5A, SPAG9, PDE8A, FMN1, ARRDC3, SBF2, RUNX1, NUCKS1, LUC7L3,
TXNRD1, RBPJ, USP34, AGAP1, EIF1, DSCAM, SREK1, SOD2, MCL1, SLC25A37, ASCC3, SPTBN1, SERPINE1, IMMP2L, ERC2, ITCH, HDAC9, GPC6, GOLGA4, RPS3, CD44, PTK2, RPLP1, RAB7A, SLTM,
NAMPT, RABGEF1, DST, FMNL2, NKTR, PIAS1, RPL31, IGF2BP2, YBX3, FTH1, MYO6, DLG1, ITGB1, SMYD3, IGF2, MYOF, HLA-B, RTN4, HNRNPC, TOP1, VMP1, CORO1C, MYCBP2, SUCO, NCKAP1,
WAC, RPL19, TPT1, PDE4D, HLA-A, FNDC3B, TLK2, MT2A, HSP90AB1, FTL
